Gene list: Genes Down-Regulated Upon DOC Treatment In HdhQ111 Striatal Cells GSE98739
Species: Homo sapiens
Database: Enrichr library HDSigDB Human 2021
Study: GSE98739
Set type: gene signatures collected for Huntington's disease research
Resource: https://www.hdinhd.org/

Genes (364):
ACAT2, ADAMTS1, ADGRE2, ADGRE5, ADGRG6, ADGRL2, ADM, AFF3, AFG2A, AGTR2, AHR, AKR1B1, ALCAM, ALG5, AMOT, ANGPT1, ANGPTL4, ANKH, ANXA5, AOPEP, APEX1, APLN, APOD, AQP1, ARC,
ARHGAP18, ARHGAP28, ARID5A, ARRDC4, ASPN, ATF3, ATP1B1, AURKA, AXIN2, B3GNT9, BDNF, BID, BTG1, BUD31, C1QTNF3, C4BPA, CACNB2, CALR, CAV1, CAVIN4, CCAR1, CCL15, CCL2, CCL23, CCL7,
CCN2, CCN3, CCNB1, CCND1, CD34, CD44, CD74, CDC20, CDC42EP3, CDH11, CDH17, CDK7, CEBPD, CEMIP, CENPL, CENPQ, CES1, CES1P1, CHST7, CLDN19, CMPK2, CMTR2, CNNM1, COL11A1, COL12A1,
COL3A1, COL6A2, COL8A1, COLEC12, COQ10B, CP, CRYAB, CXCL1, CXCL10, CXCL12, CXCL2, CXCL3, CYCS, CYP26B1, CYP51A1, DAB2, DAP, DBI, DCN, DEPDC1, DHCR24, DKC1, DNAJA1, DNAJB9, DNAJC25,
DNAJC25-GNG10, DPP7, DPT, DUSP6, ECT2, EDIL3, EFNA5, EFNB2, EGR1, EGR2, EGR3, EIF1AX, EIF1AY, ELOVL6, EMP1, ENPEP, ENPP2, ENY2, EPS8, EREG, ETV4, ETV5, FABP5, FABP5P3, FAM180A,
FASTKD5, FBLN5, FBN2, FDFT1, FDPS, FEN1, FGF18, FGF7, FHL2, FJX1, FKBP7, FLRT2, FMOD, FOS, FOSL1, FST, FZD1, GALNT15, GAS2, GASK1B, GBP4, GBP7, GCNT4, GEM, GLT8D2,
GMPPB, GNL3, GOLT1B, GPC3, GPC4, GPC6, GPER1, GPX1, H1-2, H2BC10, H2BC11, H2BC21, H2BC4, H2BC5, H2BC6, H2BC7, H2BC8, H3-3A, H3-5, HAS2, HBEGF, HES1, HLA-DMA, HMCN1, HMGA2,
HMGB1, HMGCR, HMGCS1, HNRNPDL, HOPX, HOXC13, HS6ST2, HSD17B12, HSD17B7, HSPA1A, HSPA1B, HSPH1, ID2, IDH1, IER2, IER3, IFI27, IFI27L1, IFI27L2, IFI44, IFIT1, IFIT1B, IFIT2, IFIT3, IFRD1,
IGFBP7, IL1RN, IL33R, INSIG1, IRGM, IRS1, ISG15, ISM1, ITGA10, ITGBL1, JUNB, KCNJ2, KDSR, KIF20A, KIF23, KIF2C, KLF10, KPNA2, LAPTM4B, LBH, LIPG, LMCD1, LPAR4, LSS, LURAP1L,
MAN1A1, MARCKS, MERTK, MEST, MGP, MME, MPHOSPH10, MRGPRF, MRPS6, MSMO1, MT1X, MT2A, MTAP, MVD, MVK, MX1, MX2, NADK2, NDNF, NETO2, NFKBIZ, NIP7, NIPAL1, NOL8, NOTUM,
NRG1, NRP2, NSDHL, NTN1, NUPR1, OASL, OGN, OMD, OSR2, P3H2, PAMR1, PARP9, PCDH18, PCOLCE, PCOLCE2, PDE1A, PDE5A, PDGFRL, PDP1, PEG10, PIEZO2, PIMREG, PLAT, PLK1, PLSCR1,
PNO1, PNPT1, POLR2L, PRG4, PRKG2, PRRX1, PRRX2, PRSS35, PTGS2, PTN, PTPRD, PTX3, RAB32, RAB5A, RAB9A, RANBP3L, RBPJ, RDH10, RDH11, RFTN2, RND3, ROPN1L, RRS1, RTP4, S100A10,
S100A4, SAMD9L, SAP18, SAT1, SC5D, SCUBE3, SDC2, SDC4, SELENOS, SEMA3C, SEMA3E, SESN1, SFRP2, SGK1, SH3KBP1, SHMT1, SLC10A3, SLC1A2, SLC1A3, SLC20A1, SLC38A4, SLC5A3, SLCO1A2, SLCO3A1, SLIT1,
SLIT2, SMOC2, SOD3, SOX9, SPON2, SPP1, SPRR1A, SPRR1B, SPRY1, SQLE, SRPX2, ST3GAL6, STEAP1, STEAP1B, SVEP1, SYBU, TCEAL8, THBS1, THBS3, TLCD1, TLR2, TM4SF1, TM7SF2, TMED5, TMEM97,
TNC, TNFAIP6, TNFRSF12A, TNFRSF19, TRIB2, TSPAN6, TSR1, TXNIP, UFM1, UNC5C, USP18, USP41P, VEGFD, VGLL3
